# BRD-K77899084

Organism: Homo sapiens
Source: Harmonizome dataset LINCS L1000 CMAP Chemical Perturbation Consensus Signatures
Set type: small molecule perturbation
Association: gene-small molecule associations by differential expression of gene following small molecule perturbation
Measurement: gene expression by L1000 assay

Increased expression (70):
KIT, C11orf16, PSMD7, CHN1, THAP11, CHP1, BEST1, BRINP2, SEM1, SART3, TRIM32, PLIN3, ZFHX2, PRRG1, OR1D2, TMPRSS11D, DBNDD1, VPS11, BCL2, TMEM212, DOP1A, FMO4, CLCN6, WASHC4, MBD5,
NPC1, CFL1, AKAP6, PNMT, ZNF778, CBR3, MCCC1, CNPY3, FRAT1, NPTXR, PAK2, CCR6, PLCB4, ORAI3, BTF3P11, KCNA2, TMC6, CEACAM4, CLDN11, WBP2, S1PR4, AFF1, PARVA, RHBDF2, THEM6,
KLHDC4, MICA, DNAH3, TICAM1, KIF14, NECAB2, DHTKD1, DNAH6, SCRN1, UBXN7, MATN1, SPIB, PARD6B, PLA2G3, CNTN2, NKIRAS2, TRAPPC9, DRC4, GNA12, HSD17B7

Decreased expression (64):
- CDC45 (cell division cycle 45)
- PGK2 (phosphoglycerate kinase 2)
- GAPDH (glyceraldehyde-3-phosphate dehydrogenase)
- MRPS16 (mitochondrial ribosomal protein S16)
- TFAM (transcription factor A, mitochondrial)
- NFATC3 (nuclear factor of activated T cells 3)
- LYRM1 (LYR motif containing 1)
- FASTKD5 (FASTK mitochondrial RNA regulator 5)
- ID4 (inhibitor of DNA binding 4)
- IL17RB (interleukin 17 receptor B)
- XIC (X chromosome inactivation center)
- CHEK1 (checkpoint kinase 1)
- AKAP12 (A-kinase anchoring protein 12)
- ZBED2 (zinc finger BED-type containing 2)
- DDX4 (DEAD-box helicase 4)
- PSORS1C1 (psoriasis susceptibility 1 candidate 1)
- ANKRD7 (ankyrin repeat domain 7)
- MUC1 (mucin 1, cell surface associated)
- FAM169A (family with sequence similarity 169 member A)
- CCNL2 (cyclin L2)
- COL17A1 (collagen type XVII alpha 1 chain)
- ELP5 (elongator acetyltransferase complex subunit 5)
- CT62 (cancer/testis associated 62)
- COMMD4 (COMM domain containing 4)
- IL26 (interleukin 26)
- PRM2 (protamine 2)
- TENM3 (teneurin transmembrane protein 3)
- NFKBIB (NFKB inhibitor beta)
- GLI2 (GLI family zinc finger 2)
- GSTM4 (glutathione S-transferase mu 4)
- ZPBP (zona pellucida binding protein)
- PLA2G7 (phospholipase A2 group VII)
- LILRB5 (leukocyte immunoglobulin like receptor B5)
- SIGLEC1 (sialic acid binding Ig like lectin 1)
- UQCRC1 (ubiquinol-cytochrome c reductase core protein 1)
- LGALS3 (galectin 3)
- RNASEH2A (ribonuclease H2 subunit A)
- RECQL (RecQ like helicase)
- AKAP4 (A-kinase anchoring protein 4)
- LPCAT1 (lysophosphatidylcholine acyltransferase 1)
- SULT1A2 (sulfotransferase family 1A member 2)
- FST (follistatin)
- PIWIL1 (piwi like RNA-mediated gene silencing 1)
- SLC4A4 (solute carrier family 4 member 4)
- CAPRIN2 (caprin family member 2)
- DNAH17 (dynein axonemal heavy chain 17)
- TCP11 (t-complex 11)
- LDHAL6B (lactate dehydrogenase A like 6B)
- ZDHHC6 (zDHHC palmitoyltransferase 6)
- SHCBP1L (SHC binding and spindle associated 1 like)
- LANCL1 (LanC like glutathione S-transferase 1)
- GRK3 (G protein-coupled receptor kinase 3)
- NDUFAF7 (NADH:ubiquinone oxidoreductase complex assembly factor 7)
- KDELR3 (KDEL endoplasmic reticulum protein retention receptor 3)
- C1orf116 (chromosome 1 open reading frame 116)
- KLK5 (kallikrein related peptidase 5)
- SLC25A31 (solute carrier family 25 member 31)
- PSMC3IP (PSMC3 interacting protein)
- CHODL (chondrolectin)
- UBQLN3 (ubiquilin 3)
- RBM12B (RNA binding motif protein 12B)
- TRAPPC8 (trafficking protein particle complex subunit 8)
- PPIEL (peptidylprolyl isomerase E like (pseudogene))
- AGR2 (anterior gradient 2, protein disulphide isomerase family member)
